# SRSF6

Organism: Homo sapiens
Source: CM4AI KOLF21J CRISPRi Gene Perturbation Atlas, Harmonizome

Up-regulated genes (276):
ECI2 MR1 MMP10 SEMA3G NACA2 LBHD1 B3GNT8 ABCG8 MUCL3 C22orf31 TOMM20 SLC14A2 NFIX ANGEL1 RFPL2 FBXO32 HPX IGF1 IL9R C6orf132 ESD TRPV3 EXOC4 NLRP14 CPA3
ZC2HC1A CSTL1 EPB41L3 S100G TRIM29 H3C3 GPR107 MT1G ERMARD LRRK2 BHLHA15 TMPRSS11F SLC6A19 THSD8 CLC RUNX3 IL1R1 ATG9B ITGA2 MAP10 CCDC27 CYGB SMIM43 OASL TNNI3K
OPRL1 MYO1G CD37 LOC124901449 RCC1L RPL13A TENT5A GLYATL1B CALCRL APOBEC3G SPATA24 CBX8 LECT2 NPPB FBXO48 LOC124902436 RPP40 PMP22 INCA1 FADS6 FZD4 NHLRC1 CD3D BBS5 ATG4D
NPAP1 KNG1 HBZ NME4 PCDHA2 P2RX7 TGM1 CALD1 GPR83 TRARG1 WFDC8 SYTL3 PDE6A CEACAM7 BNIP5 GFAP LYZL4 CNTN6 PPBP NUP93 DDI1 DQX1 OR2H2 MSANTD1 CD96
PMP2 DIPK2B MANSC4 S100Z SORL1 PSMB8 ABHD1 EEF1A1 ADH1A FAM240C AHR TYMP RPL36A SGK2 MED6 VAX2 TEX53 SERTM1 PMEL LAPTM5 OR2D2 SCGN MAD2L2 NTRK2 C10orf67
PRSS55 RYR3 NUTM2G CFAP141 COL23A1 HTR1B LSM1 HTR4 TCTN1 NLRP9 KLF7 GNA14 TAS2R5 SPMAP1 MYPN SV2B PGAP6 FOLR3 RPL23A HEPH MEP1B SORBS2 ABCC9 NDUFB2 IZUMO3
ACTN4 GDF6 SENP6 TMEM176A RYR2 RBM3 ERICH2 POU4F3 RSPH4A SH3BGRL ITGB2 YBEY SPATA22 RTN4RL1 LDLRAD3 MYOM3 GDPD4 C18orf63 TENM2 MCOLN3 PRDX1 LY6L PCSK5 GUK1 TSPAN16
ITGAD KCNA7 ERVV-2 LRRC74B SPEM1 HS6ST2 TRAF1 DSG3 CLEC18A SAR1B SCNN1B SEMG1 ZNF282 CTXND2 APOA2 NANOS3 RASAL2 CHSY1 KCNK15 DSG2 ALDH3B1 KIAA0825 IL17RD MYO1A TRPM8
WWC3 BNC1 CLEC14A TBC1D28 ST6GALNAC2 ARL11 ITGBL1 MCTP1 CBS TMEM139 CLEC4A CELA3B TRIM77 TTN MAL SGCA GGTA1 LGSN CETP OLIG1 TERF1 UBE2NL SLC3A2 TAF9B H3-7
SYNE4 PITX2 GSN FAM156B IL11 RACK1 SH3D19 SOX6 IER5L OCSTAMP OR51I2 MYADML2 FATE1 TFEC DDX39A DDX4 FAM90A12 LACTBL1 PLXNB3 SPATA31C2 CLIC5 NDRG1 CYB5A SLC16A11 CYP2C18
MOBP CORO6 SULT2A1 MAGED4B CIART HIC1 MMRN2 SLC45A2 DRD3 LOX IL12RB2 LPA TRPS1 BCAS1 MORN5 SYT17 LTK GLT8D2 MBD6 AMER3 GATA3 GML NLRP3 CCR6 SLC15A2
LINC02798
